# Ht-29-Mtx Ancylostoma Ceylanicum Hookworm GSE93620 1

Organism: Homo sapiens
Source: Enrichr library RNAseq Automatic GEO Signatures Human
Set type: genes differentially expressed between conditions of a GEO RNA-seq study

Up-regulated or higher (250):
AARS1, ABTB2, AC013461.1, AC018738.2, AC107983.4, ADM, AFDN, AGAP1, AL136097.1, ANKHD1-EIF4EBP3, ANKRD11, AP000769.1, APOBEC3B, APOL1, APOL2, ARHGEF37, ATF3, ATXN1L, BHLHE40, BRD4, BRPF3, C1orf198, C3orf52, C4B_2, CAMSAP1,
CAPN5, CBFA2T2, CBL, CBX4, CCNG2, CD47, CEBPG, CH17-258A22.4, CLDN1, CLIC5, CLIP4, CLK3, CNP, CNR2, COBLL1, CPEB4, CREG2, CTCF, CTD-2207O23.12, CTH, DAB2, DBP, DDIT3, DDIT4, DDX60,
DDX60L, DENND5A, DNM2, DSP, DTX3L, EEIG1, EFNA1, EIF2AK2, ELF3, ENO2, ENOSF1, EPB41L5, EPS15L1, EREG, ERN1, ESYT1, ETV5, EXPH5, FAM168A, FAM47E-STBD1, FGFR2, FLCN, FMC1-LUC7L2, FMR1, FOSL2,
FOXJ2, G0S2, GAB1, GADD45A, GADD45B, GCC1, GDF15, GOLGA6L5P, GOLGA6L9, GOLGA8A, GPR75-ASB3, GPRC5A, GRB10, GTF2IP4, GTPBP2, H1-0, H1-10, HERC2P9, HILPDA, HK2, HKDC1, HLA-DPB1, HNRNPLL, HP1BP3, IARS1,
IFI44, IFI6, IFIH1, IFIT1, IGF2R, IRF9, JAK1, KANSL1, KDM2A, KDM3A, KDM4B, KLF10, KLF11, KLF6, KRT17, KRT80, LAMP3, LARP6, LIN54, LNX2, LOC102724594, MADD, MAP2, MARS1, MCU,
MED13L, MEF2A, MKNK2, MMP7, MOCOS, MSL1, MUC13, MUC20, MXI1, MYH14, MYO5B, MYOF, NBR2, NCOA1, NCOA3, NCOA7, NFIL3, NIBAN1, NLRC5, NPIPB4, NPIPB6, NR1D1, NR1D2, NSF, NUPR1,
OAS2, OAS3, OGT, PABPC1L, PARD3B, PARP12, PARP9, PDK1, PER1, PER2, PFKFB3, PFKFB4, PHF21A, PIGG, PIM1, PIP4K2A, PIP5K1B, PLEKHG3, PLSCR1, PNRC1, PPAN-P2RY11, PPFIA1, PPFIA4, PPP1R12B, PPP1R15A,
PPP1R3E, PRSS22, PSAT1, PTPRK, PVR, RAB11FIP1, RAP1GAP2, RAP2B, RBM5, RCC2, RCOR3, RFFL, RGS3, RNF169, ROCK1, ROCK1P1, RP11-295P9.13, RP11-382A20.3, RP11-834C11.12, RP5-1022E24.6, RPAIN, RRAGC, S100PBP, SEPHS2, SERTAD2,
SESN2, SH2B3, SH3BP2, SIAH1, SLC12A7, SLC1A4, SLC25A36, SLC3A2, SLC4A2, SLC6A10P, SLC7A5, SLFN5, SNTB1, SPTBN1, STAT1, SUSD6, SYBU, SYTL2, TACSTD2, TBC1D3B, TBC1D3K, TBC1D3L, TCF12, TCP11L2, TENT5A,
TJP1, TMEM70, TNFRSF10B, TNS1, TP53BP2, TUBE1, TXNIP, ULK1, UNC5B, VEGFA, VPS41, WARS1, WASH2P, WASHC2A, WASHC2C, WDSUB1, XKR4, XPOT, XXBAC-B562F10.11, XXBAC-BPG246D15.9, YEATS2, ZDHHC11, ZFP82, ZNF395, ZNF83

Down-regulated or lower (250):
AQP5, RPL31, DBI, UQCRQ, GABARAP, SSR3, PHLDA2, MT-ATP8, CACNA1I, RPL35A, PROCR, RPL23A, RPL23, POLR2L, COX6C, PPP1R10, TNFSF10, ST3GAL1, RPL30, MAP2K3, B2M, SNRPD2, UBL5, RPL15, RPL35,
RPS14, RPL27, CTD-3138B18.4, ACER3, RPL21, DAD1, PNP, RPS15A, RPS21, RPS23, ASPH, TMEM258, MTATP6P1, COX7A2, MRPS34, RPL29, IER3, SEC61B, OSTC, EDEM3, PSMA5, VSIG1, SERPINB5, MTRNR2L4, SULT1C3,
RPL9, MMP28, CALML4, TVP23B, CSPG4, SMIM30, P3H4, FIS1, SRPRB, MT-ND6, RPS27, RPS20, ENC1, TUBB2A, CIDEC, RPL26, MT-ATP6, LFNG, RPS3A, RABAC1, RPS19, RPS18, DEFB1, TM4SF4, NT5DC2,
MYC, MTRNR2L1, SLC45A3, ASPHD2, HES6, NFE2L3, RPS7, IGF2, ZNF511-PRAP1, PHLDA1, MT-ND3, RPS11, MTND4P12, FERMT1, SERPINA1, ATP5PO, GPX1, UQCRB, TMC7, RPL37A, TXN, EPHB3, CANT1, SMIM31, ZNF816,
ROMO1, RPL6, MTRNR2L8, EXTL2, BZW2, GNE, LGALS1, CNTNAP3, RPL13A, PPIB, COMMD6, CALB2, TRAPPC6A, TMEM256, NUCB2, HRH1, SLC35A1, RPL12, RPL22, MCF2L, KDELR3, CCNG1, AGR2, ATP5MF, RPS17,
PPP1R35, ATP5ME, PC, RPS10, GPX2, YIPF2, PRKACB, DUSP6, SLC39A8, PRAP1, MT-ND5, GALNT7, COX7C, MT-CO2, RPL32, MTND2P28, RPL4, SLC39A10, RPS13, HMGCS2, LRG1, SSR2, DMAC1, MOGAT2, RPS25,
RPL36A, SERP1, RPL17, RPL39, MT-CYB, EEF1B2, FFAR4, RPS29, B3GNT6, TMEM168, RPL10A, CLRN3, SF3B6, TXNDC5, SSR1, NME2, RPS12, TCEAL8, TUBB4B, ODC1, COX16, ADRA2A, AL135787.1, MT-ND2, SPDEF,
APCDD1L, RPL5, GNL3, MTRNR2L6, CHPF2, MSN, C1orf122, OSBPL5, C14orf180, RPL11, RNASE4, PPP1R1B, OST4, S100A13, SF3B5, ELOVL6, EIF4E2, PYCR3, CFTR, EFNB1, MGST1, TFF3, LIMS2, APRT, ARL14,
MT-ND4, INO80B, COX6B1, CERK, CDC42EP5, RPL34, TUBA4A, S100A16, RPS24, SUCNR1, GJB1, SELENOP, TMED9, TMED7, GUK1, PLK2, MT-CO1, MTRNR2L12, NAPRT, UAP1, LRRC24, RPL24, CD59, MT-CO3, CTAGE9,
UQCRH, RPL37, NTSR1, GLT8D1, ID2, MPZL2, TSPAN8, ZNG1C, RPS27A, PARM1, TAF13, LEPR, MAP3K5, TRIB1, RPS5, GJB2, TMEM151A, ARPC4-TTLL3, SLC2A10, TRAM1, MT-ND1, CMTR2, PCYT2, RPS28P7, ATP5F1E

Study: GSE93620
